Gene list: Selinexor _SW 900
Species: Homo sapiens
Database: Harmonizome dataset Tahoe Therapeutics Tahoe 100M Perturbation Atlas
Description: Selinexor perturbation in SW 900 cell line (Tahoe Therapeutics)
Set type: drug perturbation
Association: gene-drug perturbation associations by differential expression of gene following drug perturbation
Measurement: gene expression by RNA-seq

Increased expression (100):
PCLO ANKRD28 XPO1 TXNRD1 TMEM156 NAMPT OGA FTH1 STC2 SEMA3C PELI1 CCNG2 GPCPD1 LMNA EMP1 SVIL TXNIP NFKBIZ FOS CRIM1 SIRT1 RNF150 ABL2 CD55 GNG2
YBX3 RFX2 FAT1 STAT3 MAPKAPK2 MTMR3 HIF1A SGMS2 HSPD1 NOP58 NEK7 KLHDC10 WDR26 APP RND3 SLC16A6 TNFRSF10B RYBP ARHGEF12 ETS2 NGFR EREG RAPH1 WDR45B ARRDC3
VEGFA ATF3 FGD4 NR3C1 HSPA8 EZR SPRED2 PPME1 PPP2R2A PCDH7 IRS2 ETV1 EEF1A1 DENND4C ZNF608 IGF2R TOR1AIP2 WDFY3 BICC1 AHR SRPK2 YME1L1 HLA-E ATOSA BCL6
SPRED1 RNF145 PLA2G4A ELF2 HNRNPU MYO10 FHIP1A UBL3 AMN1 DYNC2H1 GPRC5A P4HA1 AFF1 NEDD9 MIPOL1 MYO1B HSPA4L IDS JMJD1C FOXP1 PPP2R5A HIPK1 RABGAP1 ANAPC1 PCCA

Decreased expression (100):
- NRG1 (neuregulin 1)
- FN1 (fibronectin 1)
- ASPH (aspartate beta-hydroxylase)
- HMGA2 (high mobility group AT-hook 2)
- TRIO (trio Rho guanine nucleotide exchange factor)
- GBE1 (1,4-alpha-glucan branching enzyme 1)
- VCL (vinculin)
- EFNA5 (ephrin A5)
- HLA-B (major histocompatibility complex, class I, B)
- HSPA5 (heat shock protein family A (Hsp70) member 5)
- ITGA1 (integrin subunit alpha 1)
- GAPDH (glyceraldehyde-3-phosphate dehydrogenase)
- ITGA2 (integrin subunit alpha 2)
- SQSTM1 (sequestosome 1)
- FNDC3B (fibronectin type III domain containing 3B)
- CYP1B1 (cytochrome P450 family 1 subfamily B member 1)
- RAI14 (retinoic acid induced 14)
- TMSB10 (thymosin beta 10)
- PTGS2 (prostaglandin-endoperoxide synthase 2)
- KCNMA1 (potassium calcium-activated channel subfamily M alpha 1)
- CANX (calnexin)
- GLIS3 (GLIS family zinc finger 3)
- P4HB (prolyl 4-hydroxylase subunit beta)
- INTS6 (integrator complex subunit 6)
- IFI27 (interferon alpha inducible protein 27)
- MBD5 (methyl-CpG binding domain protein 5)
- ZSWIM6 (zinc finger SWIM-type containing 6)
- DCBLD2 (discoidin, CUB and LCCL domain containing 2)
- NDRG1 (N-myc downstream regulated 1)
- HSP90B1 (heat shock protein 90 beta family member 1)
- CADM1 (cell adhesion molecule 1)
- GRB10 (growth factor receptor bound protein 10)
- APBB2 (amyloid beta precursor protein binding family B member 2)
- NRIP1 (nuclear receptor interacting protein 1)
- TAS2R14 (taste 2 receptor member 14)
- HNRNPA2B1 (heterogeneous nuclear ribonucleoprotein A2/B1)
- ACTG1 (actin gamma 1)
- TMSB4X (thymosin beta 4 X-linked)
- LOXL2 (lysyl oxidase like 2)
- LIMCH1 (LIM and calponin homology domains 1)
- TPT1 (tumor protein, translationally-controlled 1)
- AGAP1 (ArfGAP with GTPase domain, ankyrin repeat and PH domain 1)
- PLEKHA5 (pleckstrin homology domain containing A5)
- SYT1 (synaptotagmin 1)
- MT2A (metallothionein 2A)
- DNAH5 (dynein axonemal heavy chain 5)
- GPC6 (glypican 6)
- MAP4K4 (mitogen-activated protein kinase kinase kinase kinase 4)
- ERRFI1 (ERBB receptor feedback inhibitor 1)
- LRRC23 (leucine rich repeat containing 23)
- PTK2 (protein tyrosine kinase 2)
- IGFBP3 (insulin like growth factor binding protein 3)
- BIRC6 (baculoviral IAP repeat containing 6)
- HIPK2 (homeodomain interacting protein kinase 2)
- RASSF8 (Ras association domain family member 8)
- MAML2 (mastermind like transcriptional coactivator 2)
- TFPI (tissue factor pathway inhibitor)
- SLC35F3 (solute carrier family 35 member F3)
- GPATCH2L (G-patch domain containing 2 like)
- RAD51B (RAD51 paralog B)
- PALLD (palladin, cytoskeletal associated protein)
- AEBP2 (AE binding protein 2)
- PLIN2 (perilipin 2)
- ZBTB20 (zinc finger and BTB domain containing 20)
- ABCA1 (ATP binding cassette subfamily A member 1)
- DPYD (dihydropyrimidine dehydrogenase)
- WSB1 (WD repeat and SOCS box containing 1)
- MACF1 (microtubule actin crosslinking factor 1)
- NUCKS1 (nuclear casein kinase and cyclin dependent kinase substrate 1)
- SLC25A37 (solute carrier family 25 member 37)
- ETV6 (ETS variant transcription factor 6)
- MAP4K3 (mitogen-activated protein kinase kinase kinase kinase 3)
- RPS6 (ribosomal protein S6)
- LRMDA (leucine rich melanocyte differentiation associated)
- OSBPL8 (oxysterol binding protein like 8)
- TBC1D22A (TBC1 domain family member 22A)
- PRKCA (protein kinase C alpha)
- NAV1 (neuron navigator 1)
- GOLGB1 (golgin B1)
- CTBP2 (C-terminal binding protein 2)
- ZFP36L1 (ZFP36 like 1 zinc finger CCCH-type)
- HDLBP (high density lipoprotein binding protein)
- EGFR (epidermal growth factor receptor)
- BZW1 (basic leucine zipper and W2 domains 1)
- B2M (beta-2-microglobulin)
- IMMP2L (inner mitochondrial membrane peptidase subunit 2)
- CCDC91 (coiled-coil domain containing 91)
- ATG7 (autophagy related 7)
- DDX5 (DEAD-box helicase 5)
- FAM20C (FAM20C golgi associated secretory pathway kinase)
- TANC2 (tetratricopeptide repeat, ankyrin repeat and coiled-coil containing 2)
- CLTC (clathrin heavy chain)
- ENO1 (enolase 1)
- CUX1 (cut like homeobox 1)
- KMT2C (lysine methyltransferase 2C)
- ASH1L (ASH1 like histone lysine methyltransferase)
- ATP1B1 (ATPase Na+/K+ transporting subunit beta 1)
- HPCAL1 (hippocalcin like 1)
- SFRP1 (secreted frizzled related protein 1)
- RABGEF1 (RAB guanine nucleotide exchange factor 1)
